Set: ATP13A2
Species: Homo sapiens
Database: Enrichr library LINCS L1000 CRISPR KO Consensus Sigs
Set type: genes differentially expressed after knockdown, knockout, mutation or overexpression of the named gene
Resource: https://maayanlab.cloud/sigcom-lincs/#/Download

Up-regulated or higher (244):
ABCD3, ABI1, ACSL4, ADAM9, ADH1B, ADH5, AHR, AKR1C1, AKR1C2, AKR1C3, AKR7A2, ALB, ANKRD46, ANPEP, APOBEC3G, APOC1, APOC2, APOD, ARL3, ASGR2, ASRGL1, ATF1, ATF2, ATP2B1, AZI2,
BAG2, BCL2A1, BTK, C1D, CAPZA2, CASP4, CBX3, CCDC85B, CCL20, CD48, CD86, CDC42, CDC42EP3, CDK1, CEMIP, CETN2, CFI, CLEC2B, COMMD8, COPS4, COPS7A, COXFA4, CRABP2, CRIPT, CRLF1,
CRYL1, CSTA, CTBS, CTSH, CXCL12, CYBA, CYP1B1, DCAF6, DCK, DCXR, DEF8, DEPTOR, DES, DOK5, DPYD, DPYSL2, DSCC1, EAF2, EAPP, EBAG9, EFHC2, EIF4E2, EMX2, ENC1, EREG,
ESR1, EVI2A, EYA2, FAP, FASTKD3, FBXO3, FCER1A, FCGR2C, GABRP, GALNT1, GLUD1, GNG10, GOLT1B, GPN1, GSTO1, GTF2A2, GTF2H5, GUCY1B1, HEBP2, HERPUD1, HMGB2, HMGCR, HMGN4, HOXA10, HPGDS,
HS2ST1, HSF2, HSPA14, HSPB1, HTRA1, IDH2, IL1R1, IL33, IL7, IPO13, ITGAE, ITGB3BP, KCTD12, KLF10, KRAS, KRT19, LCN2, LEPR, LIPA, LPAR6, LRRC40, LSM2, LSP1, LTF, LXN,
LY86, LYZ, MAD2L1, MAN1A1, MANSC1, MDFIC, MDK, MED21, METTL5, MLF1, MPC2, MRPL13, MS4A6A, MSMB, MUC16, MYB, MYL12B, NDP, NINJ2, NIPSNAP2, NME5, NPC2, NPTX2, NQO1, NSL1,
NT5E, ORC4, OSBPL8, PAK1IP1, PCP4, PCSK1N, PDGFC, PEG10, PEG3, PEX2, PHTF2, PHYH, PID1, PLAAT4, PLCB1, PLEKHF2, PLN, PLPP3, PLPPR1, POLB, PPIC, PPP1R2, PPP2R3C, PPP3CB, PRDX3,
PRG2, PROM1, PRPS2, PTGS2, PTK2B, RAB11FIP2, RAMP1, RARRES1, RBM3, RBX1, RECQL, RGS10, RHOB, RNASE2, RNASE6, RNPS1, RPA3, S100A9, SAMSN1, SCGB2A1, SCN3A, SDHAF3, SEC23A, SELENOF, SERPINF1,
SGMS1, SINHCAF, SKAP2, SLC15A2, SLC5A6, SMURF2, SNRPG, SOCS5, SP3, SPOCK1, SSX2IP, STEAP1, SUB1, SUMO1, SUMO3, SVIL, TBC1D9, TBPL1, TCEAL1, TFPI, THBS1, TIPRL, TLR1, TMEM123, TMEM14B,
TMEM158, TNNT1, TPSAB1, TPSB2, TSPAN6, TXNDC9, TXNIP, UBE2E3, UGCG, VASP, VCAN, VTCN1, WFDC2, ZBTB18, ZCCHC10, ZNF124, ZNF226, ZNF277, ZNF467

Down-regulated or lower (243):
CDC37, CEACAM5, CXADR, UCHL1, CRCT1, EPB41L3, GPR171, ANKLE2, CBS, AKR1B10, FNBP4, MACF1, GNA11, KLK10, SEMA6A, MTUS1, KLF6, ENTPD4, XPO7, CD81, PAN2, PIK3CD, RETREG1, EEF1A2, GALNT7,
IER2, TMEM259, DUSP4, JMJD6, MSN, NES, PCSK5, CALML5, SPRR1A, TSPAN8, LRRN3, KRT6B, MAGEA6, AKAP12, ASS1, CDK5RAP3, PDZD2, MAST4, EGR2, AUTS2, ABLIM1, FABP5, NDRG4, MAPKAPK2, GPC3,
GSTP1, IFI27, CPS1, RUNX3, PTCH1, NPIPA1, SOX11, SEMA3B, IRS2, MMP1, IL32, ACADVL, EPHA2, DOCK9, BRD4, DEFB4A, REEP1, RHCG, CALML3, CEACAM6, NTRK2, SERPINB4, VCL, BMP2, KRT1,
EZR, PDZK1IP1, ITGA6, DSC3, GANAB, HSPB8, PFKP, IVL, CTSL, PLAAT3, ATP5F1B, PRSS3, CXCL14, TJP2, HNRNPA2B1, PIM1, PWWP3A, PI3, NLRP2, CLCA2, ARFIP2, EIF2S3, KLF5, DSG3, GSPT2,
MVP, PTPRZ1, LAMP3, PACSIN2, GAL, MMP12, KRT17, EIF5B, TNFRSF10B, NR4A2, HMOX1, KIF13B, HNRNPAB, ETS2, TCTA, LRP4, CCDC68, AQP3, AP3D1, DYNC1H1, USP47, KRT6A, OLFML2A, HSPA9, GSN,
RRBP1, DUSP7, ANOS1, ABCC1, DDX21, TPD52, ITPR3, ADO, ACKR3, NAP1L4, FAM120A, ADGRE5, SFN, LAMB3, SLC2A1, SERPINB5, SERPINI1, CDH17, FAM50A, IL1RN, TM4SF4, SERPINB9, COL9A3, IGSF3, SERPINB3,
DSG1, MSL1, ECPAS, ADGRG2, DNAJA3, PDLIM1, STC2, RGS5, KLK13, CHAC1, LIMCH1, ANKRD11, ASAP1, TRIM36, LRRFIP1, ATF4, FARSA, SLC4A4, CEMIP2, CDIPT, NTS, RET, LY6D, CTSA, PRPF19,
RBMS1, AKAP8, RELB, MAN2A1, SLC7A5, RHOF, CHST11, ATP9A, PXDN, LEPROTL1, CHGB, OAS3, CA2, LYPD3, FA2H, SPOCK2, GOLGA8A, HSPA1A, RRP12, TLE4, LGALS3BP, KRT14, TENT5A, MTCL1, L1CAM,
CENPE, MCAM, PSAT1, IL36G, S100A7, CYP26B1, CCL18, RBM34, CDA, SPINK5, TWIST1, MX1, KRT16, COL6A1, PRDX2, GNAS, LONP1, DDX17, TAP1, SPRR2B, SPRR3, BST2, RPS4Y1, GPD1L, PBX3,
MGLL, STIP1, BHLHE41, CALCA, PPFIBP2, TPP1, PCDH9, ACOT7, CCL4, GPC4, MAGEA3, PTHLH, SPRR1B, CST1, JAK1, PTPRE, LARP1, SLC7A1
